CPC004 HA1E 6H-vorinostat-10.0
Homo sapiens, Enrichr library LINCS L1000 Chem Pert

Set type: genes differentially expressed after treatment with a drug or compound
Resource: https://clue.io/

Up-regulated or higher (203):
AAK1, ACAA2, ACKR4, ACLY, ACOT9, ACOX1, ADAMTS7, AGPAT1, AHCYL2, AK2, AKAP9, AKR1C2, ALAD, ALDH7A1, ALDOB, ALMS1, AMACR, ANK2, ANXA11, AOX1, APAF1, APBB2, APEH, APLNR, APLP1,
APOE, AQP4, AR, ARFGEF1, ARG2, ARHGAP28, ARHGAP33, ARHGAP35, ARID1A, ARL4C, ARPP19, ATF7IP, ATG12, ATP2C2, ATP6V0A2, ATRX, ATXN10, ATXN2L, AURKA, BAX, BLTP1, BPESC1, C2CD2L, C6orf120, C6orf47,
CA12, CACNA1D, CALCRL, CAPG, CCDC144A, CCKBR, CCNA1, CCNA2, CD164, CD38, CDK13, CDO1, CDS2, CFH, CHRDL1, CHRNA3, COCH, COL18A1, COL1A1, COPS7B, COPS8, COPZ2, CPNE6, CPOX, CREBL2,
CREG1, CRH, CRISP1, CS, CSF2RA, CTNNA1, CTSS, CUL4A, CUL4B, CYP11A1, CYP1A2, CYP1B1, CYP27A1, CYP2A7, CYP2E1, CYP2R1, DAG1, DAPK1, DCTN5, DDX42, DDX52, DHRS12, DHX38, DKK3, DMTN,
DNAH3, DNMT3L, DPM2, DPT, DRD1, DSG2, DST, DUSP1, EDNRA, EIF2D, EIF3A, EIF3J, ELK1, EN1, ENDOU, EPHA3, ERBB3, ERG28, ESYT1, ETAA1, EXOG, FERMT2, FRMPD1, FRS2, GABRA6,
GADD45A, GAL, GALNT3, GAR1, GDF11, GNA14, GNA15, GNAI3, GOLGA1, GOLGB1, GRK6, GUCY1B1, GUCY1B2, HEMK1, HERC6, HES1, HMOX2, HNRNPH2, HNRNPL, HOMER3, HSPH1, IGHA1, IGHM, IGSF3, IL17RC,
INSL4, ITPK1, JAK3, JTB, KAT2B, KAZALD1, KAZN, KCNJ12, KIR3DL1, LAMA3, LAP3, LDLRAP1, MAP3K4, MCOLN1, MELK, MLLT11, MTERF3, NABP2, NAXD, NOLC1, NOTCH1, NUDCD3, OPCML, OR1D2, ORC1,
PAGR1, PGM1, PLS1, PMAIP1, POGLUT2, PRKCQ, PROS1, PTGES, RAB3GAP2, RETREG2, RNH1, RXYLT1, TADA3, TAF7L, TAF9B, TCF20, TCL6, TCP10L3, TEDC2, TMEM97, TNIP1, TRIM2, UBE2C, VCAM1, ZNF586,
ZNF821, ZNF862, ZNF91

Down-regulated or lower (157):
RBPMS, MAPKAPK2, RAC2, ATP6V0E1, GMIP, GAS2, KNG1, MTCL1, ASPN, CD52, DNAJC6, LMX1B, ARHGAP28, ATP2A3, GAPDH, DOCK6, ZNF395, DMAC2L, GTF2H5, RGS2, TRMT5, DTNA, SH3BP5, EIF4A1, GHITM,
BRF2, PTPN1, MTDH, FOXI1, ADD3, ABCF2, CUL9, TUBB6, FAIM, AHR, CALML5, HLA-DMA, MPP3, HAVCR1, RECK, AKAP13, HAX1, C1orf56, PCLAF, FGA, BAHCC1, AIMP2, AP3D1, EPHA3, NPR2,
ARHGAP25, MRPL20, DNAI2, ZNF10, ARL3, NOSIP, EPHB1, BORA, DAXX, JMJD6, AKT3, ATP6V1D, EPS8L2, ADAMTS9, DDX3X, CD28, B3GALT1, LINC01565, MYL9, CCL22, NTRK2, CTNND1, KLF9, BIN1, ELAC1,
ASGR1, DEGS1, ACTR5, GET1, HHEX, TMPRSS3, TSKU, TP53BP1, AMD1, GUF1, HRC, RNPS1, ARID5B, FDFT1, LPCAT4, BLZF1, KRTAP1-1, CYP2A7P1, FHL2, CALHM2, TOX4, XBP1, TIMP3, SMNDC1, FAM149B1,
GPR137, DPYSL3, CISD1, HHLA1, BCR, NUS1P3, EIF3M, ACVR1, BRD4, ARID4A, AP1M2, ADM, EIF4G1, ACTR2, KHDC4, CAPZA2, NUSAP1, APC2, BBS4, EHMT1, MNAT1, CALY, IL1A, OR7C1, KCNK5,
DOK4, GNPDA1, CAPZB, CCDC81, DNAH17, TMCO1, CCL5, APOBEC3G, PRR15L, PPIA, RBM12B, EXOSC4, TCERG1, CCHCR1, JPT2, PC, DDX28, CHD3, KBTBD2, C11ORF48, MYO1F, H2AC8, CTRL, LYRM1, AASDHPPT,
AZIN1, ALX3, AAGAB, RFX5, IL4R, CXCR4, IGHM
